Set: E8 Akit Culture Medium GSE92628 1
Species: Homo sapiens
Database: Enrichr library RNAseq Automatic GEO Signatures Human
Study: GSE92628
Set type: genes differentially expressed between conditions of a GEO RNA-seq study

Up-regulated or higher (250):
CEP350, ALDH3A2, FAT4, RGS16, DDX21, C7orf57, GAP43, UAP1L1, RNF187, CSH2, GPAT2, MALT1, SETD4, PITPNM2, MRS2, H2BC11, PTCH1, SKIL, SLC2A6, RP11-510M2.4, ALMS1, PABPC3, DCPH1, DDI2, DACT1,
CSHL1, NEFH, ZNF836, PDE1B, ICA1L, SLC16A2, UBN2, DSEL, PRR14L, RBM19, EVPL, SLCO4C1, NKAPL, DNAJC3, DNAJC7, ADAMTS16, VENTX, RP11-1134I14.2, HOMER2, CCDC152, OXTR, UBE2O, NLRP2, USO1, DCAF4,
BNIP3P17, IGF2R, LAMA2, PCDHGB5, FERMT1, HSPB2-C11orf52, KMT2A, TMEM200B, MCC, PIWIL2, ZNF137P, PCDHGB3, TACC2, MAML2, NODAL, CLUH, PBRM1, APOB, ATAD3B, TET1, ZC3HAV1, H2AC6, AMD1, PNPLA3, OR7E94P,
PRUNE2, BEND3P1, MYSM1, KHDC3L, LRRC3B, ZNF252P, ZNF626, STAG1, CDH26, PEX26, AHNAK, PTPN20, WDFY3, EIF4A2P1, REC8, RGS8, NVL, GAB4, PELI1, ANKLE1, VSIG10, FXYD3, SMYD2, WASHC4, RPL10L,
GRIA1, ZNF354C, KLF7, ZNF780B, CLCN5, FGF4, ZNF528, GTF3C4, DLD, PIWIL3, MAEL, SYT14, H2BC12, SLCO1C1, GPRASP3, LCP1, FAM43B, XPO4, ZNF662, CD1D, CENPI, DMXL2, ABCA13, LAMB1, TCF7,
ICE1, AP5M1, ZNF875, FOXB1, CDK6, UTP20, TIMP4, ZNF844, CEMIP2, GPAM, TCEA1, SEMA6A, AGBL4, CTD-2537I9.19, TMEM123, ICOSLG, XK, ZNF486, RP11-598P20.5, TRPM2, SLC35A2, SLC5A6, SPART, CTAGE4, TMX2,
PRSS21, SBNO1, TRPM7, ZNF195, MANEAL, ZNF90, CBR3, NSD1, GAD2, MAP1B, SLC16A7, GOLGA4, ZNF616, MT1A, DOCK4, PABPC1P4, TBC1D23, CD53, H4C14, ZBTB33, ZNF239, H2BC5, TDRD12, AC009299.4, HR,
TBX3, UNC5B, TSPEAR, ZNF534, SATB2, KCNJ5-AS1, USH2A, EPPK1, PPP1R3B, CPLX1, PCDHB3, ZBTB40, ZNF594, VCAN, STOM, HPGD, ZNF770, DELEC1, ECPAS, H2AC25, ZNF578, CGAS, CRABP1, THBS2, SLC22A3,
CES1, ASXL2, CTSF, AJAP1, SMG1, ZNF827, TRMT10C, H1-2, MPPED2, SLC1A2, SFTPD, RP11-1277A3.2, SCNN1B, CSPG5, XIAP, TEX15, LRFN5, DPPA3, NBEAL1, PRMT2IP, KDR, GDF3, PCSK9, PALS2, RANBP2,
GLB1L3, FOXO4, ZNF600, RP11-701H24.9, PIK3C2A, CSH1, CCSAP, SPON1, SPATA22, GSTT2B, NLRP7, ZYG11A, KLF4, RP11-248C1.3, FRMPD4, PDHA1, NLRP12, WWTR1, MGA, MATK, NETO2, ELF4, ARSL, FGF8, IPMK

Down-regulated or lower (250):
KHDRBS2, KLHL5, SULF1, COL9A1, ANK3, HMX2, RBMS1, COL23A1, STON1, ZMAT4, SLC16A1, ASAP2, EMX1, PTMS, ARHGAP27, C2CD2, SFRP2, MACROD1, C1R, PBXIP1, ZSWIM9, LINGO2, SYNE4, RP11-512M8.5, PIK3R6,
NELL2, LGALS3BP, GPC6, CCNJL, AGAP3, SHROOM3, GLT8D2, GYG2, RRAS, AXL, NAP1L3, APOBEC3B, KAZALD1, COMT, GOLM1, SHISA6, ZIC2, TNFAIP2, ZHX2, RNF130, SNCG, MAP7D1, EPHB6, CLDN4, NID1,
NIPSNAP1, GRIA4, OPCML, GRIK5, NTM, SLC1A1, TMEM132D, SORBS3, AK5, WFIKKN1, NLGN1, TPM1, DGKK, MEDAG, PROM2, ITGAM, PPM1E, ADAMTS4, BCAS4, STARD10, MXD4, ARMH4, IMPDH1, BUB3, FIG4,
AGER, NECTIN1, ZNF185, NSUN7, AC012512.1, NFASC, OLFML2B, ST3GAL3, MYH2, PROM1, CLIP2, SATB1, FLT1, PADI3, CAVIN1, LMTK1, ADGRB3, IGSF21, SOD3, HMGB2, CHMP2A, C3, RHPN2, ASMTL, NME4,
LEMD1, SLC22A17, IGFBP6, PRSS8, IDH2, TNNT2, CPZ, MMP23B, ANK1, SCN9A, STK39, TOR4A, SOCS3, RHBDD2, TSHZ3, BST2, ABTB3, DDX60, CXCL6, CHD7, MLPH, NLGN4X, DUSP6, TRDN, PPP3CA,
RCAN2, TUBA4A, NGFR, ADAM23, BMF, CEBPZOS, BCAT2, CLC, ADCY6, GPSM3, MOV10, ARHGEF19, TNFRSF1A, COL26A1, ZSWIM6, FARP1, KCNK5, PDZRN3, RYR2, DOK5, C1S, SLC7A3, SYT7, HEPH, PKP3,
PCOLCE, YPEL1, TMEM26, COL22A1, ARHGEF6, PLPPR5, PKLR, CAMK2N1, ADARB2, APBB1, EVA1B, CPNE2, LONRF2, MYCL, CDC42EP3, NBEA, DPP6, PLEKHA4, ELFN1, FLOT2, SLC27A6, FSTL1, PBX2, CDYL, MOCOS,
RP3-403A15.5, TBC1D15, CAVIN3, WDR86, TIE1, MTCL3, P3H3, RAB3C, CACNG7, ABHD8, SPTSSB, PTPN5, ZNF219, OVOL2, SAMD14, BTBD2, SYT12, PREX1, SBK2, CHGA, ARAP3, OBSL1, ADA, LHPP, DDAH2,
IFITM2, CADM2, DENND5B, SEMA5B, EPB41L3, AKR1C1, APOBEC3C, BCAR1, TTC9, CGN, ARHGEF40, TMC1, NMNAT2, JPH3, LMO7, PCLAF, TDRP, FMNL3, PPM1J, GFRA1, FUT9, VAV1, ADD3, CDK18, MACROH2A1,
TMEM8B, ISOC1, MAP4K2, PIEZO2, BCL9, CCR10, PMAIP1, RAB25, SOX3, LZTS2, GLUL, GRIN2D, CA8, STXBP1, CREB3L1, BAMBI, DPEP1, SOCS2, TMEM163, KRT19, GFPT2, RP11-1280N14.3, SHB, NMU, GPR176
